Ptbp1-Associated Noncoding Pnky Postnatal GSE65542 1
Mus musculus, Enrichr library RNAseq Automatic GEO Signatures Mouse

Study: GSE65542
Set type: genes differentially expressed between conditions of a GEO RNA-seq study

Up-regulated or higher (250):
2510009E07Rik, Abat, Abcd2, Abhd3, Acsl6, Acss1, Adam17, Adamtsl3, Afap1l2, AI464131, Aif1l, Ak4, Aldoc, Als2cl, Ampd3, Ank, Ankrd10, Ankrd6, Ap3b2, Apcdd1, Arhgef19, Armh4, Arrdc4, Arvcf, Ascl1,
Atp1a2, Atp6-ps, Bcat1, Bmf, Bsg, Ca14, Cadm3, Calb2, Capn5, Ccdc13, Ccdc80, Cd99l2, Cdc25b, Cdc42ep4, Cdk16, Celf3, Celsr3, Cfap410, Chga, Chgb, Chi3l1, Chrna4, Churc1, Cldn10, Cmtm5,
Cntfr, Cpne3, Cpt1a, Cryab, Cst3, Scp2, Ctnna2, Ctsl, Ctxnd1, Cyp2d22, Cyp4f14, Cyth3, D030056L22Rik, Daam2, Dll1, Ednrb, Lbp, Emilin1, Enho, Enpp4, Ephx2, Extl3, Ezh2, Fads1, Fgf11,
Fndc5, Frmpd1, Fto, G0s2, Galnt16, Gask1a, Gatd3a, Gbp6, Gem, Glce, Gnao1, Gnptg, Gpam, Gpd1l, Gper1, Gpr137b, Gpr146, Gpr153, Gpr179, Gprin1, Gpt2, Gria2, Gstt1, H2-D1, Hcn2,
Hmgcl, Cpd, Hr, Hspa1a, Hspa2, Htr3a, Idi1, Igfbp5, Il6st, Ildr2, Inhbb, Inpp5a, Irgm1, Islr, Kcna6, Kcne5, Kif21a, Klhdc8b, Lhfpl4, Lingo1, Lix1, Lrp11, Lrp4, Lrrc4, Lrrc75b,
Lrrn1, Ltbp3, Luzp2, Lynx1, Maneal, Maoa, Map1a, Mapk8ip2, Mdga1, Med21, Mfng, Mmd2, Mob1a, Mpped1, Mrpl9, Mtmr10, Mycn, Myo10, Naaa, Naprt, Natd1, Ncoa1, Ndnf, Nek9, Nr2e1,
Nrarp, Ntsr2, Omg, Padi2, Paqr4, Paqr7, Pcgf2, Pdk4, Pdzph1, Pdzrn3, Pea15a, Phkg1, Phyhd1, Pip4k2a, Plp1, Plpp3, Poldip2, Ppp1r1b, Ppp1r3c, Ppp2r2b, Prag1, Psd2, Pth1r, Tns1, Pygb,
Rab11fip4, Rab6b, Rab7b, Rassf2, Rbl2, Rcor2, Retreg1, Rgma, Rhbdl3, Rhob, Ric3, Rin2, Rnd3, Rtn2, Rundc3a, Sarm1, Scd1, Scd2, Scg5, Scrg1, Sdc4, Selenbp1, Septin8, Serpinf1, Sesn1,
Sez6, Sh3bp4, Slc19a2, Slc22a23, Slc35b4, Slc38a1, Slc38a2, Slc39a1, Slc48a1, Slc7a2, Slco1c1, Smim45, Snapin, Acat2, Socs7, Sox2, Sox21, Sox8, Srcin1, Srebf1, Stard10, Stbd1, Stmn3, Syap1, Syn2,
Syp, Tbcel, Tgm2, Thbs1, Them4, Tlcd3b, Tmem132b, Tmem167b, Tmem229a, Tmie, Tnr, Tns3, Tppp3, Trim67, Tspan17, Ttyh1, Txndc5, Txnip, Tyro3, Uhmk1, Unc13a, Vegfa, Vit, Wnt7b, Zfp41

Down-regulated or lower (250):
9130401M01Rik, Adamts14, Adamts4, Adamts1, Akap12, Aldh1a3, Aldh1l1, Angpt2, Ankrd52, Ano1, Antxr1, Anxa2, Aox1, Apol7e, Araf, Arih1, Arl6ip1, Asah1, Atp6ap1, B4galt6, Bpnt1, C3, Cadm1, Camk1d, Ccdc71l,
Ccnd1, Ccnd2, Cd44, Cdk19, Cdsn, Cers6, Chl1, Ciao2a, Ckap4, Clcf1, Cmtm3, Cmtm6, Col18a1, Col27a1, Col5a1, Commd10, Cp, Crk, Crym, Ctsc, Cttn, Cttnbp2nl, Cyp24a1, Cyria, Dact1,
Dcaf12, Dclk1, Ddx23, Dennd5a, Dhh, Dio2, Diras2, Dlc1, Dmd, Dnajb5, Dpysl4, Drap1, Dusp3, Dusp4, Dusp6, Ecm1, Edem1, Efhd2, Egr1, Elapor2, Ell2, Epb41l5, Epha2, Ets2, Etv5,
F2rl1, Fam181b, Fblim1, Fbn2, Fgf2, Flnc, Flt1, Fosl1, Foxn2, Frmd4a, Fzd1, Gadd45a, Gap43, Golph3, Gpnmb, Gria1, Gria3, Gsk3a, Hbegf, Hmga2, Hmgcll1, Hpcal1, Hspa13, Hunk, Ier3,
Ifi204, Igfbp3, Il6ra, Inka2, Insr, Irf2bpl, Irs2, Jade2, Jag1, Kcnj2, Kif5c, Klf10, Klf6, Klhdc10, L3mbtl3, Lacc1, Lamb1, Larp4, Layn, Ldlr, Lgr6, Lif, Liph, Lmna, Lonrf2,
Lratd2, Ltbp1, Lypla2, Mapre1, Marcksl1, Mcrip1, Mctp1, Med8, Met, Mgat4a, Mical2, Mmadhc, Mrps6, Mtss1, Myof, Ncs1, Neto2, Nfatc2, Nfkbiz, Nkap, Nkx2-2, Myc, Nop2, Npnt, Nptx1,
Nr4a1, Nudt4, Olig2, Osbpl6, Pam, Pcp4l1, Pde2a, Pde3a, Pde4b, Pdlim4, Pdlim5, Pdxk, Peg10, Phlda1, Pla2g7, Plk2, Pmaip1, Polr1e, Ppp4r1, Prkacb, Prss35, Ptprj, Ptx3, Pvr, Pxdc1,
Rab6a, Rab8a, Ramac, Rap2c, Rasa1, Rasl11a, Rassf3, Rchy1, Rcn2, Rgs17, Riok3, Rps9, Rybp, S100a10, S100a11, Sdad1, Serpina3n, Serpine2, Sgms2, Spp1, Shisa3, Sipa1l2, Slc12a2, Slc25a25, Slc35a3,
Slc35f1, Slc4a7, Slc5a3, Smad3, Smurf1, Sox7, Spred2, Spred3, Spry1, Spry2, Spry4, Ssr2, Sub1, Sumf1, Swap70, Syde1, Synj2, Tbc1d1, Tbc1d10a, Tbc1d9, Tdrd7, Thumpd3, Tm4sf1, Tmod1, Tmtc2,
Tnc, Tnfrsf12a, Trf, Tril, Trim16, Trim47, Trp53i11, Uaca, Ube2e3, Ube4b, Urb1, Utp20, Vamp7, Vav3, Vcan, Vcf1, Vmp1, Vwa5a, Wdr77, Yipf2, Zbtb7c, Zfp365, Zfp655, Zmat3, Zwint
